Gene list: Markers Of Caudal Group Of Intralaminar Nuclei In Dorsal Thalamus PMID22996553
Species: Homo sapiens
Database: Enrichr library HDSigDB Human 2021
Study: PMID:22996553
Set type: gene signatures collected for Huntington's disease research
Resource: https://www.hdinhd.org/

Genes (51):
- CBLN1 (cerebellin 1 precursor)
- PCDH20 (protocadherin 20)
- RPRM (reprimo, TP53 dependent G2 arrest mediator homolog)
- PRKCQ (protein kinase C theta)
- CPLX2 (complexin 2)
- CYP24A1 (cytochrome P450 family 24 subfamily A member 1)
- CBLN4 (cerebellin 4 precursor)
- FZD5 (frizzled class receptor 5)
- CYP2S1 (cytochrome P450 family 2 subfamily S member 1)
- COL6A5 (collagen type VI alpha 5 chain)
- ZAP70 (zeta chain of T cell receptor associated protein kinase 70)
- ITGA8 (integrin subunit alpha 8)
- NMU (neuromedin U)
- HCN1 (hyperpolarization activated cyclic nucleotide gated potassium channel 1)
- PCDH11X (protocadherin 11 X-linked)
- INHBA (inhibin subunit beta A)
- GPR83 (G protein-coupled receptor 83)
- GPR26 (G protein-coupled receptor 26)
- GREB1L (GREB1 like retinoic acid receptor coactivator)
- CHRM5 (cholinergic receptor muscarinic 5)
- IGFBP3 (insulin like growth factor binding protein 3)
- MYH2 (myosin heavy chain 2)
- PCDH11Y (protocadherin 11 Y-linked)
- TP53I11 (tumor protein p53 inducible protein 11)
- ASIC2 (acid sensing ion channel subunit 2)
- TPBG (trophoblast glycoprotein)
- DCBLD1 (discoidin, CUB and LCCL domain containing 1)
- LMO1 (LIM domain only 1)
- RSPO1 (R-spondin 1)
- PKD2L1 (polycystin 2 like 1, transient receptor potential cation channel)
- PDCD1 (programmed cell death 1)
- SHF (Src homology 2 domain containing F)
- CDH9 (cadherin 9)
- TMEM132C (transmembrane protein 132C)
- QRFPR (pyroglutamylated RFamide peptide receptor)
- CDH13 (cadherin 13)
- SAMD11 (sterile alpha motif domain containing 11)
- SERPINI1 (serpin family I member 1)
- TLL1 (tolloid like 1)
- OLFM2 (olfactomedin 2)
- GRB14 (growth factor receptor bound protein 14)
- MYH13 (myosin heavy chain 13)
- DCC (DCC netrin 1 receptor)
- TCIM (transcriptional and immune response regulator)
- KIAA1217 (KIAA1217)
- KCNG3 (potassium voltage-gated channel modifier subfamily G member 3)
- CCDC88C (coiled-coil and HOOK domain protein 88C)
- RGS4 (regulator of G protein signaling 4)
- CACNA2D3 (calcium voltage-gated channel auxiliary subunit alpha2delta 3)
- DKK2 (dickkopf Wnt signaling pathway inhibitor 2)
- CTXN3 (cortexin 3)
